Supplemental, PMC4530583 (Tablesupplemental)
Homo sapiens, Enrichr library Table Mining of CRISPR Studies

Study: PMC4530583
Set type: hits from tables of published CRISPR screens

Genes (480):
MTUS1, ZSCAN25, GDPD3, CASP9, CSTA, TCTN3, SH3GLB2, CD86, TMEM86A, NSA2, CD151, ACVRL1, EBPL, RASA3, HTR2B, IFI30, AMPD3, ADRB2, HK2, WDR81, GCC2, ITPR3, GIT2, ANP32E, RALGPS1,
RASGRP3, NINJ2, C1QTNF4, DCLRE1B, INF2, S100A13, POC1B, SRRD, UCP2, ITGB2, SLFN12L, SLC22A5, KIF1B, SLC15A4, SOS2, PGD, MAPDA, MEAF6, NLE1, MROH6, PRKAR1A, TTC24, ZFP36L1, ZC3HAV1, TEFM,
EIF2B2, CTSZ, SIPA1, ST6GAL1, APOLD1, GNA12, B4GALT1, TMEM50B, DCAF7, TRIM37, ZNF589, PSMB8, F11R, HM13, NPC2, FAM216A, DUS2, RNASEH2C, NEK6, DDX60L, RBM43, MINK1, SIPA1L2, DHRS3, LAP3,
GNAO1, PPP2R5A, ITSN1, MPI, FOLR3, STOM, TCIRG1, EVI2A, PRKCD, PATL2, RNASEH2B, ACSS2, LITAF, DAAM1, DNAJC18, PSMD4, MAP4, SLC16A1, JADE2, SERHL2, RWDD2B, SPDL1, CTSW, SLC66A3, GLUL,
PPM1M, ATP13A3, RRM1, MYL12A, TSPAN4, TAGLN, TSGA10, RBMS1, IFNGR1, CYBA, AGMAT, CST3, PIDD1, ZC3H3, SPATC1, NRBF2, STARD10, ANXA11, PTPA, FMNL3, ARAP1, LOXL3, CCT8, LAT2, LIMK1,
CTSC, PSAP, ZC3H4, TCEA3, SMAD1, STON2, EVL, PFKFB3, PREX1, GLIPR2, FADS1, ZBTB40, CD300A, TBC1D8, MSH6, FADS2, DOCK8, DOCK4, SLC35H1, TMEM87B, SSR2, MAN2A2, UAP1L1, TBC1D13, SIK3,
MAP3K11, NELFCD, POU2F3, GOLPH3L, TANGO2, B3GALT4, LRRC4, SH3BP2, ATP1B2, RFC2, LRMDA, SFT2D2, TMEM80, PLEKHO1, CDCA7, EMC8, SLC6A6, DNAAF11, SLC7A7, CD9, CLIC4, ISG15, MAX, CMKLR1, IFNGR2,
IFITM2, LPGAT1, TSPAN14, PRDX3, PRDX2, MGAT4A, PNKD, GSK3B, DHX58, RHOC, TNPO3, APOBEC3C, TNFRSF14, NSUN2, DCAKD, SLC7A6, UNC79, SMPD2, COTL1, PITPNA, RCSD1, IL10RA, EXO5, ZNF337, BLTP3A,
DSTN, PPIL3, TSPAN32, SUSD3, ENTPD1, ARHGEF19, XRRA1, STAT6, RPA1, FTH1, FDFT1, ANKDD1A, CANT1, RASSF4, LAMB2, CFLAR, CCIN, CHST12, NCF2, HACD3, SPAG7, SSBP4, HOMER2, DNTTIP1, CACNB4,
PILRA, PIP5K1A, PTK2, BIN1, HIVEP3, C1QB, FKBP9, SPINT1, ABHD12, GPR146, ITGB7, ID3, MAP3K9, NCKIPSD, RALGDS, MRPL53, XBP1, LRRC37A, NMRK1, RCBTB1, CREBRF, CSF1R, DOP1B, MYO1C, SNAI3,
NCF4, POLR2L, PRXL2B, GPX1, GPR160, RAD51C, GDF3, MPO, PARP1, GAPDH, C11orf21, CTSD, LY6E, ISCA2, SFXN2, PARP14, OSBPL1A, KLF5, TCN2, PHF11, SNAPIN, DPEP2, AP1AR, ITPR2, HCST,
NR1H3, NF1, ZDHHC18, SEMA4C, TGIF1, TBC1D14, CAMTA2, ARHGAP22, NBR2, DNAJC16, SMG7, TMEM245, SCD5, CATSPER2, TTC39C, ACKR5, PAG1, PELI2, ZFAND2A, ARHGAP19, TAPBP, PIGQ, HS1BP3, CERK, ADAR,
GRAMD1A, VPS8, SETDB1, DNAL4, ST7L, FRMD4B, UBA7, PMS2, ANKRD36, DAPP1, ASB16-AS1, SND1, SERTAD3, ACP2, GPN3, RNH1, MAPK3, CERS2, SLC68A1, ARRB2, NUP160, CTSB, SYS1, HDDC3, RMI2,
IRF7, SLC25A39, AKNA, MOSPD3, TJP2, HORMAD1, TMBIM1, RAB40C, PTP4A3, LAMTOR4, RASSF2, PRKCH, BCL9L, NRROS, CLN8, P2RY12, PRAG1, RAD51B, VASH1, MYH9, BTBD1, RERE, AKAP10, PIGC, SDC3,
SAT2, ARHGAP25, STING1, SOX15, ARID4B, TFIP11, SMYD4, SLC22A4, PPARD, SMDT1, AFAP1, AP4M1, NDUFB3, NOL4L, CNTRL, ADGRG1, SYT11, TAP2, CYTH4, TNFRSF1A, TSPO, WDR6, UMPS, SIDT2, SRSF10,
PPFIA4, CD180, CARD19, RNASET2, IFITM10, ATP5MF, ETV7, RRP7A, CTSS, SHLD1, DDI2, MINDY2, BLMH, MERTK, SMCHD1, IFITM3, SERPINE2, TMEM258, NECAP2, PRXL2A, PSMB9, APOBEC3D, TTC9, PLXNB2, ARPC1B,
GPA33, AIF1, SUPT4H1, CRAT, RGS10, GSN, DMAC2, SLC39A13, PLA2G15, RAD9B, ELOA, EML4, DUSP18, SNRPC, HPS4, MVB12B, DDB2, SERPINF1, APBB2, THEMIS2, KRT40, CBX6, CLLU1, PLEC, NTPCR,
PHYHD1, MKNK2, CORO1C, PHETA2, GPBAR1, ULK3, TAPBPL, CPNE1, CHKA, CD81, LST1, TRNP1, PADI2, CYP27A1, GLT1D1, TNFAIP6, LYL1, IL4R, SPRYD3, BST2, TMEM63A, RNF166, TMA7, FRG1BP, ITIH4,
TM6SF1, SVIL, NPDC1, PILRB, CTSA, H1-3, TSLIG3A, KCNN4, MORC3, ULK4, DPYSL2, ARHGEF17, C12orf76, DGLUCY, SMOX, FUT7, MTCH2, LCLAT1, MADD, LCMT2, CASP7, RRBP1, CCR2, TGOLN2, CTSK,
LY9, NMI, VAT1, FAM86C1P, VCPKMT
